# CPC013 VCAP 6H-BRD-K19166598-10.0

Organism: Homo sapiens
Source: Enrichr library LINCS L1000 Chem Pert
Set type: genes differentially expressed after treatment with a drug or compound
Resource: https://clue.io/

Up-regulated or higher (14):
- ADH5 (alcohol dehydrogenase 5 (class III), chi polypeptide)
- APOOL (apolipoprotein O like)
- ATXN7L1 (ataxin 7 like 1)
- C6orf62 (chromosome 6 open reading frame 62)
- CEP135 (centrosomal protein 135)
- FAM184A (family with sequence similarity 184 member A)
- FOXO3 (forkhead box O3)
- GABRA4 (gamma-aminobutyric acid type A receptor subunit alpha4)
- GNL3L (G protein nucleolar 3 like)
- H4C4 (H4 clustered histone 4)
- MNAT1 (MNAT1 component of CDK activating kinase)
- NOTCH1 (notch receptor 1)
- PPARG (peroxisome proliferator activated receptor gamma)
- PRKAR1A (protein kinase cAMP-dependent type I regulatory subunit alpha)

Down-regulated or lower (18):
- CD81 (CD81 molecule)
- SHTN1 (shootin 1)
- COPZ1 (coat protein complex I subunit zeta 1)
- IFNA14 (interferon alpha 14)
- NTRK2 (neurotrophic receptor tyrosine kinase 2)
- ZNF783 (zinc finger protein 783)
- INPP5D (inositol polyphosphate-5-phosphatase D)
- ZNF79 (zinc finger protein 79)
- ZNHIT3 (zinc finger HIT-type containing 3)
- ANKRD12 (ankyrin repeat domain 12)
- TANC2 (tetratricopeptide repeat, ankyrin repeat and coiled-coil containing 2)
- ZNHIT6 (zinc finger HIT-type containing 6)
- CASP1 (caspase 1)
- ZNHIT2 (zinc finger HIT-type containing 2)
- ERO1A (endoplasmic reticulum oxidoreductase 1 alpha)
- HOXB8 (homeobox B8)
- KLK13 (kallikrein related peptidase 13)
- TCF12 (transcription factor 12)
